Paneth Ileal Wnt3A-Tcf4-Sox9 Gfi1 GSE112166 2
Mus musculus, Enrichr library RNAseq Automatic GEO Signatures Mouse

Study: GSE112166
Set type: genes differentially expressed between conditions of a GEO RNA-seq study

Up-regulated or higher (250):
Rps15a-ps6 Mblac2 Capg Gm14048 Gpnmb Ms4a4c Jam2 Grb10 Sparc Rps2-ps10 Gm3252 Irf4 Csf3r 9030624G23Rik Rpl35 Cdh11 Zfp965 RP23-325D10.3 Abracl Chl1 Ccr2 Col6a5 Rpl18a Gm45140 Klhl24
Nsa2 Abca9 Zdhhc20 1700028K03Rik Itgb8 Mmp9 Zfp1003 Eif3e Pls3 Rps6ka3 Nudt19 Bloc1s2-ps Cdk2ap1 Ighd C2cd4b Cxcl5 Serpina3n H2-T10 Slc39a1 Mycl Sp3 Gm2026 Pira2 Lrg1 Cyp2r1
Rims2 C1qc Arhgap29 Btla Dse Chil3 Cxcr5 Rps11 Fcgr2b Wdsub1 Lilrb4b Dcn Fabp5 Rtn4 Slc11a1 Aldh1a2 Il1r1 Lrrk2 Gm28883 Csf2rb Clu Serpina1b Rhoj Tlr8 Spp1
Cyp1b1 Akr1c14 Defa5 Arg1 Awat2 Fancl Gm15421 Lum Foxq1 Rpl22l1 Gm14305 Rtraf-ps Dram1 H2-Ob Mreg Rpl37a Map2k6 Fndc1 Zfp973 Col6a1 Pla2g7 Cd84 Rps21 Saa1 Cd19
C3ar1 Clec4d Gm14399 B3gnt8 Cd180 Ly96 Tmsb10b Ddr2 Chi3l1 Mmp14 Gm5898 Kdsr Lilrb4a Tlr13 Smpdl3a Osmr Pax5 Cd52 Cd83 Slc7a2 Zbtb46 Blk Esf1 AC182748.3 H2-T25
Mef2c Lpl Pdpn Hmox1 She Cd5l Tox Tnfrsf13c F5 Rps29 Gm42857 H2-Oa Tlr1 Gm7278 Sfrp2 Ror1 Cxcl12 Rps25 Heg1 Pltp Myo1h Clec4e Gm9403 Rps18-ps3 Sdc3
Dmbt1 Gvin3 Lrrc37a BC064078 C5ar1 Col3a1 Sirpa Sell Lgmn Adgrb1 Pagr1a Zfp120 Nxnl2 Ms4a18 Rps15a Ddx19a Myo5a Rubcnl Dnase1l3 Serpinb9b Rassf2 Sox21 H2-DMb2 Samsn1 Cd300lb
Tax1bp3 Frrs1 Gm10340 Igf1 H2-Eb2 Vegfc Olr1 Enpp2 F13a1 Pdss2 Reg3g Mmp19 Esr1 Nckap1l Qki Ighg1 Gng10 Serping1 Ctsl Rpl38 Cxcr4 Bank1 Vcan Aff3 Myom1
Cd53 Frat2 Kpna2rt Nxf7 Cyp4a29 Pof1b Card6 Bmp3 Ccrl2 Ildr2 Paqr5 Parvg Mrc1 S1pr1 Pou2af1 Slc40a1 Gm6047 Cybb Smim5 Npr1 Mpeg1 Pou2f2 Fcrl1 Serpinb5 Mgst1
Clec7a Fam124a Tecr Bfsp1 Lyz2 Scd1 Cr2 Lox Acod1 Axl Plek Rps16 Col5a2 Snx21 Rbis Wrn Cd22 Col1a2 Gm20449 Cavin2 Rpl39-ps1 Ms4a1 Itgam Fn1 Srd5a3

Down-regulated or lower (250):
9130230L23Rik, A330044P14RIK, AA986860, Abhd15, Abhd16a, Acsf2, Adap1, Adap2, Agpat3, Agrn, Ankzf1, Apba1, Apln, Apol7b, Aqp7, Arf1, Arhgap18, Atn1, Atp5po, B4galt5, Baiap3, Bcap31, Bcar1, Bmp8a, Bnip5,
Castor2, Ccdc126, Ccl5, Cd244a, Cd3e, Cd55, Cd7, Cd81, Cd8a, Cda, Cdipt, Cdkn1a, Cep135, Cers2, Ces1f, Cideb, Ckb, Ckmt1, Cmpk2, Col26a1, Creld1, Crip1, Crlf3, Crybg2, Ctsw,
Cubn, Cystm1, Cyth2, Dcbld2, Derl3, Dgkq, Dmxl2, Eeig1, Ehbp1l1, Elmo2, Epb41l3, Epha2, Eps8l3, Espn, Exd1, F8a, Fahd1, Fam234b, Fbln1, Fer1l5, Fgfr3, Fhip1b, Fhip2b, Fhl2, Flrt3,
Flvcr2, Fmo5, Fst, Gata5, Gdpd2, Gdpd5, Ggcx, Git1, Gk, Gm10163, Gm10563, Gm10780, Gm11625, Gm17150, Gm21988, Gm28439, Gm3052, Gm37009, Gm37240, Gm6654, Gm6741, Gm6863, Gm8121, Gnas, Golga4,
Got1, Gprc5a, Gpx4, Gramd1b, Gsk3a, Gzma, Gzmb, H2-T11-ps, H2-T22, H2-T23, H2-T7, Hagh, Hipk2, Hsp90aa1, Dap, Ifnlr1, Igflr1, Igha, Igsf23, Ihh, Il11ra3, Il22ra1, Itgad, Itk, Kalrn,
Kdelr3, Klc1, Klf15, Ky, Larp1b, Lck, Lcmt1, Liph, Lonp2, Sap25, Lrrc59, Mafg, Map1lc3a, Map3k13, Mapkapk5, Mapre3, Mbl2, Mical1, Miga2, Mon1a, Mov10, Ms4a8a, mt-Nd4l, Mx1, Mxd1,
Nav2, Ndfip1, Nkg7, Nlrp9b, Nr4a2, Oas3, Oasl1, Orai3, Osgin1, Ost4, Ovol1, Papss2, Parp14, Pcdh20, Pcdhga8, Pck1, Pcx, Pdap1, Pde6g, Pdlim7, Pdzd11, Pdzd2, Pdzk1, Pepd, Phlda1,
Pim3, Pkig, Plod1, Pomp, Prkch, Prob1, Ptprh, Pmp22, Rbck1, Rgs1, Rhoc, Rhod, Rhot2, Rigi, Rimbp2, Rpl31-ps8, Rps6ka2, Rtl8a, Rtraf, Cabp1, Scrn2, Sdcbp2, Serf1, Sharpin, Slc16a12,
Slc25a10, Slc25a39, Slc26a6, Slc28a1, Slc35b1, Slc39a4, Slc5a9, Slc67a1, Slc7a9, Slc9a3, Snrpn, Sp100, Spart, Spsb3, Src, Srcap, St3gal6, St6galnac2, Stat5b, Stk32c, Stx19, Sypl2, Syvn1, Tagln2, Tdg-ps,
Tdrd7, Tle3, Tle5, Tm4sf4, Tmem143, Tmem238l, Tmem265, Tmem82, Tmem86a, Tnfrsf10b, Tppp, Trbc2, Trgc1, Trgc2, Trhr, Trim12c, Trim31, Trim80, Tssk6, Tubb2a, Usp35, Wdr54, Xpnpep2, Xpot, Zcchc3
